Organism: Mus musculus
Source: Enrichr library HDSigDB Mouse 2021
Set type: gene signatures collected for Huntington's disease research
Resource: https://www.hdinhd.org/

Genes (36):
- Klhl24 (kelch-like 24)
- Slc25a36 (solute carrier family 25, member 36)
- Prrc2c (proline-rich coiled-coil 2C)
- Zc2hc1a (zinc finger, C2HC-type containing 1A)
- Ak4 (adenylate kinase 4)
- Fam161a (family with sequence similarity 161, member A)
- Rbbp6 (retinoblastoma binding protein 6, ubiquitin ligase)
- Atg12 (autophagy related 12)
- Zbtb38 (zinc finger and BTB domain containing 38)
- Tnpo1 (transportin 1)
- Abr (active BCR-related gene)
- Pik3r1 (phosphoinositide-3-kinase regulatory subunit 1)
- Rasa2 (RAS p21 protein activator 2)
- Gsk3b (glycogen synthase kinase 3 beta)
- Csrnp3 (cysteine-serine-rich nuclear protein 3)
- Eloa (elongin A)
- Eif5b (eukaryotic translation initiation factor 5B)
- Glg1 (golgi apparatus protein 1)
- Dnajb14 (DnaJ heat shock protein family (Hsp40) member B14)
- Dclk2 (doublecortin-like kinase 2)
- Chmp1b (charged multivesicular body protein 1B)
- Akap13 (A kinase anchor protein 13)
- Nucks1 (nuclear casein kinase and cyclin-dependent kinase substrate 1)
- Ppp1r9a (protein phosphatase 1, regulatory subunit 9A)
- Ddx6 (DEAD-box helicase 6)
- Kmt2a (lysine (K)-specific methyltransferase 2A)
- Ago3 (argonaute RISC catalytic subunit 3)
- Ubn1 (ubinuclein 1)
- Cyb5r1 (cytochrome b5 reductase 1)
- Nktr (natural killer tumor recognition sequence)
- Recql (RecQ protein-like)
- Esf1 (ESF1 nucleolar pre-rRNA processing protein homolog)
- Ankrd11 (ankyrin repeat domain 11)
- Scaf11 (SR-related CTD-associated factor 11)
- Tmem106b (transmembrane protein 106B)
- Slc16a7 (solute carrier family 16 (monocarboxylic acid transporters), member 7)

Gene set: Coexpressed Gene Module M7 From Human Brain PMID20616000
Study: PMID:20616000
